Organism: Homo sapiens
Source: Harmonizome dataset CMAP Signatures of Differentially Expressed Genes for Small Molecules
Set type: small molecule perturbation
Association: gene-small molecule associations by differential expression of gene following small molecule perturbation
Measurement: gene expression by microarray

Increased expression (97):
A4GNT, ACTN2, ADCY2, AHCYL1, ALOX5, APOE, ARHGDIA, ASCL1, ATP6AP2, ATP9A, BMERB1, CAV2, CCDC85C, CCL19, CD300C, CDH10, CDH11, CEACAM3, CES3, CFHR4, CLEC1B, COL11A2, CREBZF, CST2, DCAF17,
DGKG, DNAAF11, EMC3, EPYC, FLOT1, FLRT3, FOXG1, GABRA2, GLRA1, GNB3, GPATCH4, GPR37L1, GRIK2, GRIN1, GRK4, GRM4, GRPR, GSTT4, HEG1, HPSE2, HR, ICAM1, IFIH1, IGFBP5, ITGB4,
JPH3, KIF24, KIF25, LAT2, MAN1A2, MAP9, MAX, MBNL2, MEP1B, MIIP, MIR622, MOBP, MROH7, MTUS1, MYT1, NAB2, NFKBIB, NMU, NPAS2, NR1H3, NTRK3, NUDT18, NUP50, OMG, PCDHGA8,
PHKG1, PIN1P1, PTPRF, RAB6B, SLC34A2, SPRR2B, SYNGR3, TAGLN3, TAPT1, TFAP2A, THBD, TNFRSF11B, TRD, TRIM25, TRPS1, TTLL4, USH1C, WDR59, WIZ, ZER1, ZNF362, ZNF385D

Decreased expression (98):
- ABCC2 (ATP binding cassette subfamily C member 2)
- ACTR3B (actin related protein 3B)
- AGPAT4 (1-acylglycerol-3-phosphate O-acyltransferase 4)
- APBB1IP (amyloid beta precursor protein binding family B member 1 interacting protein)
- APOC4 (apolipoprotein C4)
- ARMC7 (armadillo repeat containing 7)
- BCAR3 (BCAR3 adaptor protein, NSP family member)
- C1QTNF3 (C1q and TNF related 3)
- C3 (complement C3)
- C8A (complement C8 alpha chain)
- CASS4 (Cas scaffold protein family member 4)
- CDK20 (cyclin dependent kinase 20)
- CDON (cell adhesion associated, oncogene regulated)
- CFP (complement factor properdin)
- CHAC1 (ChaC glutathione specific gamma-glutamylcyclotransferase 1)
- CHRNA10 (cholinergic receptor nicotinic alpha 10 subunit)
- CHRNA5 (cholinergic receptor nicotinic alpha 5 subunit)
- CIAO3 (cytosolic iron-sulfur assembly component 3)
- CNN1 (calponin 1)
- CRELD1 (CRELD disulfide isomerase 1)
- CTH (cystathionine gamma-lyase)
- DNM3 (dynamin 3)
- DTX2 (deltex E3 ubiquitin ligase 2)
- DYM (dymeclin)
- EEIG1 (estrogen-induced osteoclastogenesis regulator 1)
- EPHB6 (EPH receptor B6)
- ERO1B (endoplasmic reticulum oxidoreductase 1 beta)
- EYA3 (EYA transcriptional coactivator and phosphatase 3)
- FOSB (FosB proto-oncogene, AP-1 transcription factor subunit)
- GALE (UDP-galactose-4-epimerase)
- GATA6 (GATA binding protein 6)
- GBP2 (guanylate binding protein 2)
- GCHFR (GTP cyclohydrolase I feedback regulator)
- GNG4 (G protein subunit gamma 4)
- GPR22 (G protein-coupled receptor 22)
- GPR3 (G protein-coupled receptor 3)
- GRB7 (growth factor receptor bound protein 7)
- HEYL (hes related family bHLH transcription factor with YRPW motif like)
- HOXA5 (homeobox A5)
- IDI2-AS1 (IDI2 antisense RNA 1)
- KCNA5 (potassium voltage-gated channel subfamily A member 5)
- KLK5 (kallikrein related peptidase 5)
- KPTN (kaptin, actin binding protein)
- MEGF8 (multiple EGF like domains 8)
- MTA2 (metastasis associated 1 family member 2)
- MXD3 (MAX dimerization protein 3)
- N4BP2L2-IT2 (N4BPL2 intronic transcript 2)
- NACA2 (nascent polypeptide associated complex subunit alpha 2)
- NCS1 (neuronal calcium sensor 1)
- NDE1 (nudE neurodevelopment protein 1)
- NEUROD4 (neuronal differentiation 4)
- NKX3-2 (NK3 homeobox 2)
- NLGN1 (neuroligin 1)
- OPA3 (outer mitochondrial membrane lipid metabolism regulator OPA3)
- OVGP1 (oviductal glycoprotein 1)
- P2RY11 (purinergic receptor P2Y11)
- PADI2 (peptidyl arginine deiminase 2)
- PBOV1 (prostate and breast cancer overexpressed 1)
- PCK1 (phosphoenolpyruvate carboxykinase 1)
- PCK2 (phosphoenolpyruvate carboxykinase 2, mitochondrial)
- PGM3 (phosphoglucomutase 3)
- PGP (phosphoglycolate phosphatase)
- PIAS3 (protein inhibitor of activated STAT 3)
- PLA2G15 (phospholipase A2 group XV)
- PLPPR3 (phospholipid phosphatase related 3)
- PMCH (pro-melanin concentrating hormone)
- PRDM12 (PR/SET domain 12)
- PRKCZ (protein kinase C zeta)
- PSAT1 (phosphoserine aminotransferase 1)
- PSKH1 (protein serine kinase H1)
- PYGB (glycogen phosphorylase B)
- RHBDF2 (rhomboid 5 homolog 2)
- RPL13P5 (ribosomal protein L13 pseudogene 5)
- RPS6KA2 (ribosomal protein S6 kinase A2)
- RWDD2A (RWD domain containing 2A)
- SCRN3 (secernin 3)
- SH3PXD2A (SH3 and PX domains 2A)
- SLC12A6 (solute carrier family 12 member 6)
- SLC12A8 (solute carrier family 12 member 8)
- SLC15A3 (solute carrier family 15 member 3)
- SLC35H1 (solute carrier family 35 member H1)
- SLC38A12 (solute carrier family 38 member 12)
- SNX15 (sorting nexin 15)
- SREBF1 (sterol regulatory element binding transcription factor 1)
- STC2 (stanniocalcin 2)
- SYNPO2L (synaptopodin 2 like)
- TAF13 (TATA-box binding protein associated factor 13)
- TAS2R10 (taste 2 receptor member 10)
- TIMP2 (TIMP metallopeptidase inhibitor 2)
- TMEM268 (transmembrane protein 268)
- TNFRSF12A (TNF receptor superfamily member 12A)
- TPRA1 (transmembrane protein adipocyte associated 1)
- TUFT1 (tuftelin 1)
- TUT1 (terminal uridylyl transferase 1, U6 snRNA-specific)
- ZNF177 (zinc finger protein 177)
- ZNF408 (zinc finger protein 408)
- ZNF76 (zinc finger protein 76)
- ZNF768 (zinc finger protein 768)

Set: sirolimus-2681
